Organism: Homo sapiens
Source: Enrichr library LINCS L1000 Chem Pert
Set type: genes differentially expressed after treatment with a drug or compound
Resource: https://clue.io/

Up-regulated or higher (56):
- ADH5 (alcohol dehydrogenase 5 (class III), chi polypeptide)
- ADRB3 (adrenoceptor beta 3)
- AKT3 (AKT serine/threonine kinase 3)
- AMDHD2 (amidohydrolase domain containing 2)
- ANKRD12 (ankyrin repeat domain 12)
- AP1M2 (adaptor related protein complex 1 subunit mu 2)
- APOE (apolipoprotein E)
- ARHGEF15 (Rho guanine nucleotide exchange factor 15)
- ARHGEF3 (Rho guanine nucleotide exchange factor 3)
- ASCL3 (achaete-scute family bHLH transcription factor 3)
- ASRGL1 (asparaginase and isoaspartyl peptidase 1)
- ATP11A (ATPase phospholipid transporting 11A)
- BMAL1 (basic helix-loop-helix ARNT like 1)
- CALM1 (calmodulin 1)
- CARMIL1 (capping protein regulator and myosin 1 linker 1)
- CASKIN2 (CASK interacting protein 2)
- CCDC22 (CCC complex scaffolding subunit CCDC22)
- CCKAR (cholecystokinin A receptor)
- CD81 (CD81 molecule)
- CDHR1 (cadherin related family member 1)
- CEP97 (centrosomal protein 97)
- CIB2 (calcium and integrin binding family member 2)
- CLN3 (CLN3 lysosomal/endosomal transmembrane protein, battenin)
- CORO2B (coronin 2B)
- CORT (cortistatin)
- COTL1 (coactosin like F-actin binding protein 1)
- CPA2 (carboxypeptidase A2)
- CRBN (cereblon)
- DECR2 (2,4-dienoyl-CoA reductase 2)
- DNAH17 (dynein axonemal heavy chain 17)
- DYRK1A (dual specificity tyrosine phosphorylation regulated kinase 1A)
- EI24 (EI24 autophagy associated transmembrane protein)
- ELAVL1 (ELAV like RNA binding protein 1)
- EP300 (EP300 lysine acetyltransferase)
- ERLIN1 (ER lipid raft associated 1)
- FBXL12 (F-box and leucine rich repeat protein 12)
- GYS1 (glycogen synthase 1)
- HACD3 (3-hydroxyacyl-CoA dehydratase 3)
- HEMK1 (HemK methyltransferase 1, mitochondrial release factors N(5)-glutamine)
- HLF (HLF transcription factor, PAR bZIP family member)
- HLTF (helicase like transcription factor)
- HSD17B11 (hydroxysteroid 17-beta dehydrogenase 11)
- JPT2 (Jupiter microtubule associated homolog 2)
- KRT31 (keratin 31)
- LDB3 (LIM domain binding 3)
- MVB12B (multivesicular body subunit 12B)
- PMPCA (peptidase, mitochondrial processing subunit alpha)
- PTK2B (protein tyrosine kinase 2 beta)
- RAB11B (RAB11B, member RAS oncogene family)
- SH3BP5 (SH3 domain binding protein 5)
- SNCA (synuclein alpha)
- ST3GAL6 (ST3 beta-galactoside alpha-2,3-sialyltransferase 6)
- SYNGR3 (synaptogyrin 3)
- TCERG1 (transcription elongation regulator 1)
- UTP14A (UTP14A small subunit processome component)
- VAV3 (vav guanine nucleotide exchange factor 3)

Down-regulated or lower (22):
BAD, OTOF, ZNF821, ZNF79, NALF2, CHRD, TMEM248, ADCK2, ALDH18A1, ZNF783, PTPRK, DZIP1, UBE2L6, ARFIP1, CAMKK2, CNOT8, CDC42BPA, ZNHIT2, ZNHIT6, HLCS, LOX, CA12

Set: CPC006 SW948 6H-BRD-K10705233-40.0
